Organism: Homo sapiens
Source: Enrichr library LINCS L1000 Chem Pert
Set type: genes differentially expressed after treatment with a drug or compound
Resource: https://clue.io/

Up-regulated or higher (124):
ATP6V1C1, DTL, HIGD2A, CGREF1, CREB1, CDK4, ABI2, CCDC22, GNB5, STK10, LTA, ALOX5AP, JUN, CCKAR, CD6, CCDC106, DDX18, CEP72, ADA, NAXD, FN1, CCR9, EP400, PTK2B, ELP4,
CHMP2B, LSM14A, FBXO11, PMAIP1, TJP1, EDA, HIGD1B, CFH, ATXN2L, CCT8, ATP6V1E1, RTN3, CHRDL1, BATF, CARD10, PROS1, ZNHIT2, PMM2, EIF1AX, URI1, NOTCH1, DHRS7, VWA7, FRS2, ZNF287,
CCL25, CLPX, PRKAB1, HSD17B11, ATXN10, ITGB5, CAV2, ZNF783, ERBB3, CRBN, BTG3, DLEC1, EHD1, PCNX4, IDUA, CACNB2, CLN8, COL6A3, EFNA3, DNAH3, CAV3, BNC2, PPIA, CALM1, CSH2,
TAX1BP1, KIAA0753, DSTNP2, HFE, CBLL1, LILRB3, XK, NXT1, TRIM13, COL1A1, CDH3, ACTG1, SEPTIN6, DEXI, HMGXB4, CHEK2, ZNF787, DSG2, CIZ1, MNAT1, DNMT3L, EHMT1, DYRK1B, CHN2, SDHAF3,
B9D2, INVS, CLASP2, GCAT, RNF34, CLTA, IL17RC, C5, FAM53C, BHLHE40, HUS1, CACNA1D, PLS1, ITGB6, KAZALD1, ZNHIT6, CCDC144A, ZNF79, ELAVL1, AKR1C2, CLCN7, ZNHIT3, SMC1A, CFDP1

Down-regulated or lower (179):
ACADL, ACOT13, ACOT7, ACRV1, ACTB, ACTR5, ADAM3A, ADAM5, ADAMTS7, ADAMTS9, ADCY1, ADCY2, ADGRA2, ADGRE3, ADRB2, ALAD, ALOX12, ALOX12B, ALOX5, AMD1, AMH, ANGPT2, ANKRD12, ANKRD27, ANXA11,
ANXA3, AP4S1, APAF1, APOA1, APPBP2, ARAP3, ARHGAP26, ARHGEF10, ARHGEF40, ARL1, ARMC8, ARSB, ASB1, ASGR1, ASNS, ASTN1, ATP2A3, ATP5MJ, ATP6V1D, ATP8B4, BACH1, BCAR3, BCAT2, BCL2, BCL6,
BCLAF1, BICD2, BTD, BTN3A1, CACNA1I, CAD, CALU, CAPNS1, CAPRIN1, CCND2, CD47, CD55, CD84, CD86, CDC14A, CDC16, CDC42EP3, CDH18, CDKL5, CES3, CETP, CHD8, CHD9, CILP, CLDN9,
CLSTN1, CNOT4, COL10A1, COL4A6, COL5A1, COX5B, CTDP1, CTRL, CUL9, CXCL1, DAXX, DBN1, DCAKD, DEGS1, DLX4, DUSP3, DUSP7, DYNC1H1, EED, EGFR, EIF4EBP1, EIF4G1, ELMO1, EPB41L1, FBXW4P1,
FERMT2, FGF18, FGFR2, FLJ11292, FOLH1, FRAT1, FRAT2, FUBP1, FXYD3, GABRG2, GAS7, GATA3, GDF2, GK, GMIP, GML, GMPR2, GP9, GPATCH3, GPM6A, GPX7, GRM1, GTF2A1, GUCA2B, GUCY1A2,
GYG2, H2AC4, H2AC6, H2AC8, H2BC5, HAL, HAMP, HNRNPC, HOXC4, HROB, IFNA14, IKBKE, IL1B, IL1R1, IMPG1, ISL1, ITGB5, JAG1, JMJD6, KCNK15, KHDC4, KIF14, LAGE3, LAMA3, LHX1,
LINC00574, LINC01565, LSR, MRM2, NRG1, OXCT1, P2RY13, PAFAH1B3, PAH, PLEKHH3, PPP1R13B, PPWD1, PSME2, PTPN21, PTPRC, RAB31, RAD9A, RPN1, SACK1E, SATB1, SLC37A4, STAT5B, TGFBR2, TIMM17B, TRAM2,
TRAPPC13, ZC2HC1C, ZNF821, ZNF83

Gene set: CPC002 HCC515 24H-niguldipine-10.0
